Paroxetine-104 mg/kg in Water-Rat-Brain-3d
Rattus norvegicus, Enrichr library DrugMatrix

Set type: genes differentially expressed in rat or human cells and tissues after a compound
Resource: https://ntp.niehs.nih.gov/drugmatrix/

Up-regulated or higher (301):
Rps19, RGD1564906, Tuba1b, Dstn, Rpl32, Eif5, Pecr, Hspe1, Prrt1, Abi1, Ccdc136, Papss1, Bex3, Mier1, Baat, Katnbl1, Mmd2, Kmt2c, Dock9, Sparcl1, Tcf4, Nop10, Map2k1, Trim35, Laptm4b,
Ipo7, C1qbp, Gabbr1, Vdac3, Usf2, Ndufs2, Vps29, Atp5po, Rpl35a, Prdx1, Rad23b, Vamp4, Wdr13, Zfp330, Plekhb1, Klhl5, Abca2, Hmga2, Mmp2, Tpm2, Fez1, Rbp1, Kcna2, Ptgds, Asxl1,
Fth1, Ncoa1, Scn4a, Rpl23, Gtf2h5, Cnn3, Ppfibp1, Cxxc5, Nnat, Slc12a5, Spon2, Zwint, Trim3, Sdcbp, Cbs, Apoc1, Banf1, S100a13, Tnf, Syt4, Zmiz2, Fbxo9, Chst10, Tmem59l, Timm10,
Rnase4, Rps10, Dennd5a, Cnot10, Sub1, Rai14, Dapk1, Pttg1ip, Snx5, Lgi3, Purg, Psat1, Brk1, Mbd3, Fbxw5, EDG2, Nell1, Phpt1, Igfbp5, Cnksr2, Foxa3, Gstm5, Plpp3, C19h1orf198, Capn15,
Vim, Cspg5, Cops2, LOC690109, Scn1b, Galnt16, Pdlim4, Prdx2, Map1a, Ptcd3, Tsen34, Plaat3, Agpat1, Msl2, Ran, Sert1, C17h6orf62-ps1, Ank2, Syngr3, Axin1, Ttyh3, Fads1, Nedd4, Inhbe, Tpt1,
Selenof, Acaa2, Churc1, Ibsp, Mgp, Cd74, Vmp1, Sorbs1, Uba2, Mdh1, Pkp4, Abhd8, Glod5, Use1, Pfdn1, Hectd1, Rab6a, Lrrc4b, Vps51, Uchl1, Nisch, Hcfc1r1, Slc6a1, Glul, Thada,
Nlgn2, Txnip, Ttc19, Kifap3, Brox, Bckdhb, Lsm14a, Eif2s2, Snrpel1, Ghdc, Trappc13, Synj1, Tagln, Acly, Rims1, Ntmt1, Polr2g, Ppp4r3a, Dync1i2, Dbndd2, Gldc, Kctd6, Btbd3, Asic3, Pip5k1c,
Pfdn5, Atp6v1f, Akap17a, Rps8, Bzw2, Kmt2b, Dyrk2, Pop5, Mag, Cic, Serpini1, Mgat3, Dusp7, Gsta2, Camta2, Agt, Ceacam9, Ltap1, Sod1, Pgap6, Ndufb11, Myh11, Aqp4, Pgam1, Psme1,
Rere, Ankrd46, Cdk11bl1, Rps17, Nek7, Gabarap, Ppp1r9b, Perp, Cox5a, Pklr, Tacr1, Ipo4, Timm13, Cdipt, Atp5mc3, Nme2, Rbbp7, Enpp2, Itpa, Adnp, Usp33, Serpini2, Rpsa, Psma6, Hnrnpm,
Gstm1, Hrg, Rpl10a, Vsnl1, Shmt2, Nrep, Gstp1, Flna, Uqcrh, Atp5pb, Phb2, Psma2, Atp5f1a, Rps3a, Sec11c, Tyrobp, Lage3, Atp5mf, Popdc2, Pfdn2, Apoa1, Sdhd, Tln2, Ankrd10, Mxd4,
Pgk1, Hand1, Rrp7a, Itih3, Atp1b1, Bhlhe41, Actr10, Arf4, Ndufb8, Nptxr, Pon2, Faap24, Arrb2, Mrps5, Ankrd13c, Pabir1, Pnp, Son, Atp1a2, RGD1561181, Rps20, Akt1, Rdh14, Cd63, Scn3b,
Ptpn11, Igfbp2, Cops6, Marchf6, Col4a1, Mrfap1, Tceal8, Zfand6, Atp1a3, Dgat2, Agpat4, Txn1, Ranbp9, Napg, Apoe, Slpi, Sparc, Pcsk1n, Sostdc1, Eef1b2, S100a16, Limk1, Zfp36l2, Slc12a2, Cs,
Adora3

Down-regulated or lower (299):
Snw1 Slc25a4 Scoc Stmn1 Rtn4 Slc25a36 Cbx6 Pde10a Atp5mc1 Emc10 Klc2 S100b Clu Bsg Ntm Tmem222 Usp5 Mpc1 Fahd2a Ppp1r1b Syt5 Ddx6 Pdzd11 Nudt16l1 Cox17
Tnpo3 Tyro3 Nit1 Prph Sc5d Smim48 Spats2 Kctd1 Nit2 Swi5 Spop Rabl6 Ramp1 Bcr Ywhah Atp6v0e2 Tsc2 Ap2m1 Lbhd2 Strn4 Bcas2 Fam237a Tollip Kcnb1 Smpd3
Scg5 Snn Plp1 Uqcrc2 Rtn1 Bnip3l Pdrg1 Anapc11 Atp5f1d Psmd3 Ola1 Coprs Mob4 Gars1 Akap11 Gpr88 Pmvk Fam107a Vps4a Ar Adcy3 Gsk3b Gnao1 Mgat4b Sccpdh
Gria2 Atrnl1 Plekhb2 Ppp2ca Ppp2cb Penk Grin1 Nedd4l Ypel3 Chst2 Nrsn1 Phyhip Dync1i1 Nell2 Cadm3 Polr2c Hpca Canx Acta2 Mgll Cadps2 Trim32 Nop53 Ythdf1 Uso1
Chgb Gpm6a Selenow Astn1 Cacna2d3 Atp2b1 Klf9 Ubl3 Mtcl1 Kgd4 Ubqln1 Kdm5b Gap43 Prkcz Gdf1 Psmd13 Macir Ndufa10l1 Syt11 PMF31 Cnp Akr1a1 Trak2 Meg3 Tpsb2
Dlg1 Cyp51 Entrep3 Degs1 Rraga Npy Sncb Sst Psmc2 Tlnrd1 Kansl3 Arhgef3 Mbp Dctn5 Tubb4b Ppp3ca Hrh3 Ppp1cc Ddx24 Cabp1 Plekha1 Psmd6 Aff4 Spcs3 Pdpk1
Syndig1 Csde1 Mapk10 Ptprn2 Tsc22d1 Cyb561 Sdhb Farsb Cbln2 Rpl6 Psma1 Ttll5 Klc1 Copb2 Cavin3 Arhgap11a Ldhb Psmb7 Yrdc Hspa8 Stmn3 Rtl8a Nudt3 Stx1b Plcg1
Tbce Lrp1 Ldha Cplx2 Hdac11 Pkig Pi4ka Med10 Pex2 Faim2 Rpl39 Psmb3 Nrbp2 Fam76a Atp6v1c1 Fmnl1 Neto2 Manbal Mapk8ip1 Cx3cl1 Dkk3 Sae1 Uqcc2 Ccng1 Rps15
Ndufb10 Isyna1 Lin7b Trappc2 Rpl12 Hspa5 Vdac2 Kcnab1 Klf7 Large1 Mvd Spag9 Samm50 Arpc1a Sumo3 Zeb1 Tac1 Hprt1 Arf3 Alas1 Cox7a2l Ywhag Bap1 Cdh13 Mtpn
Nudt4 Atg16l1 Negr1 Pts Ppp3r1 Cacna2d1 Rabep1 Pdp1 Oxr1 Mt3 Arl8b Gabrb3 Prickle3 Ndrg4 Tmem41a Smap2 Plekhg5 Adora2a Sod2 C18h18orf32 Cldn11 Egr4 Srp68 Epha4 Tmem178a
Hbs1l Coa5 Cfap36 Calm3 Txndc15 Tspan3 Ppp1r12c Ccdc47 Slc17a7 Ppp2r1b Alcam Mrps35 Ppp1ca Srsf5 Baiap2 Fkbp1a Elmod1 Anapc2 Rapgef4 Habp4 Tspyl4 Dst Copz1 Enc1 Rasl10b
Lmbrd1 C1qtnf4 Rab3a Grm3 Map2k5 Gda Mapk1 Map1b Armcx3 Puf60 Gnb1 Ahdc1 Tle5 Calm2 Ldhal1 Camk2n1 Rgs4 Pcp4l1 Tmem38a Nsf Pde4b Trim2 Prelid1 Gga3
